SAMD9L
Homo sapiens, Harmonizome dataset LINCS L1000 CMAP CRISPR Knockout Consensus Signatures

sterile alpha motif domain containing 9-like.  (NCBI Entrez Gene Database, 219285)

Link: https://ncbi.nlm.nih.gov/gene/219285
Set type: gene perturbation
Association: gene-gene associations by differential expression of gene A following perturbation of gene B
Measurement: gene expression by L1000 assay

Increased expression (250):
FXYD3 SYNGR3 COL5A2 SPATS2L PCP4 TM9SF3 BEX1 CST3 CEMIP TCN1 GJA1 AOC1 UCHL1 TMEM176A TFF3 CX3CR1 NIBAN1 AKR7A2 IFIT1 PRAME GNAS PRSS3 HOXB7 PLS3 CREB3L1
S100A10 MT1F SLC2A1 RALB PSMB9 PRF1 IL32 OAS1 TUBB2B PKM PTK2 SORD POLG2 TUBB2A TESC GALC CTSH CDH3 ACP3 ISG15 LRRC17 GPI LGALS3BP RTN1 CAPNS1
HERC6 IFI27 CXCL10 AKR7A3 COCH SPARC IFI35 ADD3 LCN2 FLT3 GAS7 BIRC3 TJP2 JAG1 STK38L GPM6B PSAP COL6A1 CDH1 SERPINA1 ADAM19 QSOX1 TLE4 LEF1 LAMP5
CLTB LGALS1 SLC4A1 GSTP1 PCYOX1L HCK RELB PRKCA RNASET2 BAMBI TGFBI SYT11 PSMB8 ANXA11 CTSE EPHB2 FEZ1 ANXA6 OAS2 IL2RG IL2RB SERPINH1 CST7 FGR OLFM4
SERPINB2 CEACAM7 TMEM35A PLAUR CAPG EFHD2 SPIB MSLN OLFML3 AGPAT1 GCA SLC15A2 CCL5 ITGAM WFDC2 MX2 SNX10 SERPINB4 ERLIN2 ERAP2 SLC4A4 WARS1 KRT6A S100A7 XBP1
TNFRSF10B SERPINI1 ASNS MYO1F BASP1 CSTA LZTS3 TAGLN2 SPINK5 IFIT2 MT1E RGS2 NBL1 CRELD2 GALNT3 PRPF4 VSNL1 CCR7 KRT1 CXCL8 UBE2L6 CADM1 MSMB P3H2 MARCKSL1
ACSF2 NDRG3 MAL PLAGL1 CD8A CD4 HCFC1R1 STK10 GM2A NMU LEFTY1 MT2A FOXD1 ST3GAL5 GNAO1 GSTA4 S100A14 IKBKE PSIP1 GZMB NEO1 MUC5AC GAD1 PLEK2 OTUB2
GOLM1 TSPAN1 TFPI2 HSPA6 AHCY AP2B1 CD3E GDF15 MYCL BCL11A ALDH7A1 GPX2 HLA-B XPO7 ADAP1 COTL1 SORBS3 ARHGEF9 SLC35F2 MRC2 CCL15 KCNAB2 HLA-DOB PADI2 CDH6
PDIA6 COL9A2 OCRL LSP1 SYT1 NRIP3 COL5A3 ACAP2 PPM1H TRMT2B HILPDA SP110 CHAC1 GPRC5A HOXB6 COLGALT2 TMEM176B ITM2C HLA-F ATXN1 IFT27 MEIS1 IFI44L CNOT4 AGRN
TAPBP IFI30 CLIP3 CRYBG1 PCCA CXCL12 PI3 ALDH5A1 OCA2 KBTBD11 TSPAN15 APOL6 SLC17A9 DTX4 SLIT1 SEMA4C PLGRKT PTGDS GPR65 SEPTIN6 CHKB AARS1 LARP6 YWHAH ABI2

Decreased expression (250):
GAPDH, FABP4, ADH1B, TIMP3, MAP7, USP7, GNA11, SCGB2A2, CD40, MGP, MFAP5, SLIT2, SCGB1D2, LIMCH1, CRYAB, PMP22, MTUS1, ZDHHC6, CRK, ZBTB16, APOA1, JMJD6, CALD1, LEPROT, TOX3,
UGT2B28, SLC38A1, BRD2, SLC26A2, MAN2A1, RGCC, ST6GALNAC5, CAV1, SDC2, MYO5C, CNOT7, AKR1C2, TAGLN, GAS1, DUSP1, HEATR1, TGFBR2, PDLIM3, NNMT, ERG, CASP2, PLAAT3, KRT23, TSC22D2, DAPK1,
DNMT3A, OSMR, MAFB, KRT7, ITGA6, BRD4, PDPK1, TMEM126B, CASP10, ESR1, EFNA1, PCK1, ENAH, APOC3, ZNF281, NFIB, AZGP1, HOXC6, SOWAHC, GLOD4, CCN2, ACKR3, ENPP1, TNC, IFRD2,
HNRNPL, SLC39A8, NFIC, ZNF91, INSR, SRSF10, C1QB, MS4A4A, PCYOX1, CRISP3, PIP, EIF4G1, AKR1C1, THBS1, ANKRD11, TMEM100, ZBTB38, PDZK1, FBLN5, ALDH1A1, RAB14, MMP3, KIF14, EIF6, C7,
RBMS1, MYH11, NAA15, CLGN, THOC2, TMT1A, GPNMB, VPS37B, CHI3L1, F3, FHL1, SEMA6A, BAD, PON3, GOLGA8A, COBLL1, TRMT112, ARHGEF12, CTSZ, APOB, SERPINB8, CPB2, CITED2, EFNB2, VSIG4,
SERPINC1, CHRDL1, RDX, CHD4, NUFIP1, FERMT2, CALCRL, ARHGAP29, HMGB1, LUM, MFHAS1, TPD52L1, RUNX1T1, MYLK, VTN, PLK1, ARHGDIB, HP, TFAP2C, DDX21, CES1, CAVIN1, FKBP5, NVL, APOA2,
POLR2D, WBP4, KLK5, GIMAP6, MCM2, PPP1R14B, AMIGO2, SLC35D1, CD163, BBX, NEAT1, AKR1C3, EIF2S3, KLF6, GOLGA2, MYC, SORBS2, PLN, COMP, TNNI2, AGAP1, CXADR, ACOX2, FAM120A, IPO9,
TFAP2A, UGT2B4, CRIP2, YTHDF1, GLTP, PALMD, NFATC3, TSPAN12, APOH, CXCL14, TMEM243, RREB1, TPD52, IQGAP2, MCOLN1, SNRPG, ACTN1, DPP8, LRP5, YIPF5, IL7R, EIF5B, CPM, IL6ST, PTP4A1,
RAP2A, SPIN1, LHFPL2, PLPP3, RARRES2, AMBP, MMP10, TFAM, CLC, MLXIP, TMSB15A, EPAS1, FTH1, ZKSCAN1, CUL4A, ADAM10, CYB5R2, PRG2, VAMP8, BANP, IGFBP1, ETV5, LRRFIP1, NXN, NINJ2,
LOX, TBC1D9, CD52, MTTP, SMC3, ZBTB35, TULP4, B4GALT1, FABP1, CEPT1, MYH10, ADIRF, ADCY9, ALCAM, ITPR3, AMH, AGL, USP47, DDX39A, SLC38A2, NUCKS1, CLIC5, LSM5, PAWR, CEP350
